Organism: Homo sapiens
Source: CM4AI KOLF21J CRISPRi Gene Perturbation Atlas, Harmonizome

Up-regulated genes (309):
ACE2 ACOT1 ACOX2 ACTL8 ADAM33 ADGRG3 ADH6 ADRB2 ANG ANGEL2 ANGPTL7 ANKRD37 ANKRD53 ANXA8 AP1M2 ARHGAP35 ARHGEF25 ASB14 ASGR2 ASIC4 AZIN2 BCAP29 BCO2 BDKRB2 BEND5
BHLHE41 BLOC1S2 BLOC1S3 BLOC1S6 BLTP1 BRINP2 C10orf90 C17orf107 C17orf113 C18orf32 C1orf87 C2orf66 CACNA1I CAMK2A CAPN3 CARD11 CCDC107 CCDC27 CDHR5 CDKN2D CEL CFAP100 CFAP210 CFAP45 CHGB
CHRDL2 CLCF1 CLIC2 CNIH3 CNTF COA4 COL5A3 COLEC11 COX5B CPNE8 CPSF1 CRIPTO3 CST6 CXCR2 CYP27C1 CYP2E1 DEFB109B DEGS2 DLG3 DMGDH DMP1 DNAAF1 DNAJB13 DNAJC27 DNAJC5G
DPH5 DPY19L3 DRD4 ECM1 EDNRB EFNB1 EIF1B EIF3E EMC2 EMG1 ENAM ENDOU EPHB2 ERAP1 ERFE EVI2A EVPLL FAM120B FAM13C FAM167B FAM50B FAM90A1 FGF13 FGFBP2 FNTB
FSD2 FTCD FUS GCNT7 GDF5 GDPGP1 GIP GJA4 GLRX GMCL2 GOLGA8H GOLGA8N GOLGA8T GPC6 GRIN2C GTSF1 H2BC8 H3C4 HAPLN2 HBG2 HES7 HHIPL1 HORMAD1 HTR3D HTR6
IAPP IFI27L1 IFT22 IGFLR1 IGSF9 IL18R1 IL1R1 INSL6 INSRR IP6K3 IRF7 ITPKB KCNK7 KIAA1143 KIF22 KLHL6 KMO L3MBTL1 LACC1 LAMP5 LAPTM4A LCN2 LEP LKAAEAR1 LPXN
LRRC24 LRRC46 LRRC8E MAP1LC3C MAP6D1 MAPK11 MAPK14 MAPK15 MC1R MDH1B MGST1 MISP3 MIXL1 MNX1 MPHOSPH10 MR1 MROH6 MRPL22 MSRB1 MT1M MT3 MTRR MYOCD MYT1L NCR3LG1
NDNF NDUFAF8 NEFH NEUROD2 NR1I3 NR2F6 NSG2 NSMCE4A NUDT21 NUTM2A NUTM2E OPRM1 OR2H2 OSCAR OSR1 OTOA OVOL1 PANK1 PARP15 PCDHA13 PCDHB15 PCGF1 PDE1B PDE6G PECAM1
PER2 PHF12 PHYHIP PKD1L1 PKN2 PLCB3 PLCXD3 PLD6 PLK3 PLN POF1B POMC PON1 POPDC3 PREB PRG2 PROB1 PROZ PRSS33 PSMB10 PTGER2 PTH2R PTPN22 PVALEF PYGL
R3HCC1L RELN RENBP RER1 RHBDL3 RIIAD1 RIMKLA RIN1 RPL22L1 RPS4X RSPH10B2 RTL10 SAFB2 SAG SCRG1 SERF1B SERTAD4 SESN1 SLC15A5 SLC22A1 SLC23A3 SLC25A3 SLC44A4 SLC46A2 SMG8
SMIM20 SOSTDC1 SP4 SPATA18 SPATA31H1 SPDYE2B SPON2 SPTBN5 SPTLC1 SQOR STKLD1 SYTL5 TBC1D9 TBK1 TCF19 TFDP2 TFE3 TGDS THSD8 TIGD2 TLL1 TMEM114 TMEM225B TMEM31 TMEM45B
TMPRSS7 TNFRSF19 TNN TOMM40 TRDN TRHDE TRHR TRIML2 TSSK3 TTBK1 TTC16 TXLNB TXNDC8 UBE2QL1 UCP3 UFD1 USP53 VDAC2 VIT WDR72 WEE2 WFDC8 WNT3 YBX1 YBX3
ZC2HC1A ZC3H8 ZNF225 ZNF284 ZNF319 ZNF324B ZNF853 ZNF860 ZSCAN18

Silenced gene: NDUFA7
